Organism: Homo sapiens
Source: Enrichr library LINCS L1000 Chem Pert
Set type: genes differentially expressed after treatment with a drug or compound
Resource: https://clue.io/

Up-regulated or higher (87):
- KIF14 (kinesin family member 14)
- BEX4 (brain expressed X-linked 4)
- NFKBIE (NFKB inhibitor epsilon)
- CCR9 (C-C motif chemokine receptor 9)
- IL22RA1 (interleukin 22 receptor subunit alpha 1)
- FBXO9 (F-box protein 9)
- RIMS2 (regulating synaptic membrane exocytosis 2)
- ID4 (inhibitor of DNA binding 4)
- LOC257152
- HACL2 (2-hydroxyacyl-CoA lyase 2)
- PRPF18 (pre-mRNA processing factor 18)
- BTF3P11 (basic transcription factor 3 pseudogene 11)
- RRP1B (ribosomal RNA processing 1B)
- SEL1L (SEL1L adaptor subunit of SYVN1 ubiquitin ligase)
- EI24 (EI24 autophagy associated transmembrane protein)
- ADD3 (adducin 3)
- MAU2 (MAU2 sister chromatid cohesion factor)
- CXCR4 (C-X-C motif chemokine receptor 4)
- LDB3 (LIM domain binding 3)
- ANKRA2 (ankyrin repeat family A member 2)
- HUNK (hormonally up-regulated Neu-associated kinase)
- KLF9 (KLF transcription factor 9)
- IARS2 (isoleucyl-tRNA synthetase 2, mitochondrial)
- IMPG1 (interphotoreceptor matrix proteoglycan 1)
- PRDM2 (PR/SET domain 2)
- PARD3 (par-3 family cell polarity regulator)
- MTHFD2 (methylenetetrahydrofolate dehydrogenase (NADP+ dependent) 2, methenyltetrahydrofolate cyclohydrolase)
- PCBP4 (poly(rC) binding protein 4)
- COX7B (cytochrome c oxidase subunit 7B)
- TANC2 (tetratricopeptide repeat, ankyrin repeat and coiled-coil containing 2)
- TCP11L1 (t-complex 11 like 1)
- IPO9 (importin 9)
- TG (thyroglobulin)
- MRM2 (mitochondrial rRNA methyltransferase 2)
- MLEC (malectin)
- HMOX1 (heme oxygenase 1)
- CTSL (cathepsin L)
- AQP1 (aquaporin 1 (Colton blood group))
- IGHM (immunoglobulin heavy constant mu)
- NPAS1 (neuronal PAS domain protein 1)
- ADAMTS8 (ADAM metallopeptidase with thrombospondin type 1 motif 8)
- ZNF83 (zinc finger protein 83)
- TRPM3 (transient receptor potential cation channel subfamily M member 3)
- NRIP3 (nuclear receptor interacting protein 3)
- ASAP2 (ArfGAP with SH3 domain, ankyrin repeat and PH domain 2)
- ARHGAP19 (Rho GTPase activating protein 19)
- ASB9 (ankyrin repeat and SOCS box containing 9)
- LMO4 (LIM domain only 4)
- GAR1 (GAR1 ribonucleoprotein)
- DBI (diazepam binding inhibitor, acyl-CoA binding protein)
- PDCD4 (programmed cell death 4)
- HTR2C (5-hydroxytryptamine receptor 2C)
- PTMA (prothymosin alpha)
- NQO2 (N-ribosyldihydronicotinamide:quinone dehydrogenase 2)
- GNL3L (G protein nucleolar 3 like)
- NCK2 (NCK adaptor protein 2)
- C1orf56 (chromosome 1 open reading frame 56)
- CBR3 (carbonyl reductase 3)
- HUS1 (HUS1 checkpoint clamp component)
- TALDO1 (transaldolase 1)
- DDX4 (DEAD-box helicase 4)
- GATA1 (GATA binding protein 1)
- PLEC (plectin)
- LAX1 (lymphocyte transmembrane adaptor 1)
- PPP1R14B (protein phosphatase 1 regulatory inhibitor subunit 14B)
- DTNB (dystrobrevin beta)
- CCND2 (cyclin D2)
- JAG2 (jagged canonical Notch ligand 2)
- ZNF365 (zinc finger protein 365)
- APC2 (APC regulator of Wnt signaling pathway 2)
- HSPA13 (heat shock protein family A (Hsp70) member 13)
- ADSL (adenylosuccinate lyase)
- HMGA2 (high mobility group AT-hook 2)
- LGR4 (leucine rich repeat containing G protein-coupled receptor 4)
- NPHP4 (nephrocystin 4)
- ZNF821 (zinc finger protein 821)
- GJB3 (gap junction protein beta 3)
- PIGH (phosphatidylinositol glycan anchor biosynthesis class H)
- ZNF329 (zinc finger protein 329)
- NOS2 (nitric oxide synthase 2)
- TIMM8A (translocase of inner mitochondrial membrane 8A)
- YRDC (yrdC N6-threonylcarbamoyltransferase domain containing)
- C1orf116 (chromosome 1 open reading frame 116)
- BNIP3 (BCL2 interacting protein 3)
- MPP3 (MAGUK p55 scaffold protein 3)
- RELB (RELB proto-oncogene, NF-kB subunit)
- GID8 (GID complex subunit 8 homolog)

Down-regulated or lower (54):
ABHD2 ADAMTS2 ADM AKAP13 AKR1C1 ARG2 ASGR2 ATP6V0E1 ATP6V1E1 ATXN7L1 BBX BEND5 BUB1 C1orf35 CACNB1 CALM1 CAMK1G CBLL1 CD44 CDC40 CENPN CUL3 CUL9 DDX10 DERA
DHRS12 DNPH1 DPY19L2P2 DRD1 FBN2 FN1 FTSJ1 GPATCH8 HILPDA HLA-DOA HRH3 IGFBP1 KNOP1 LDLRAD4 LIPA MMP1 NIPSNAP1 NXT1 PECR PFKL POLE2 PPP1R17 PTK2B QTGAL RNF34
SZRD1 TATDN2 TPI1 WDR26

Gene set: CPC006 HT115 6H-prima-1 met-10.0
